CRCGN016_MCF10A.TP53.M_24H:I16
Homo sapiens, Harmonizome dataset Carcinogenome Chemical Perturbation Carcinogenicity Signatures

ditiocarb-sodium-trihydrate 99.3 um perturbation at 24 h in MCF10A.TP53.M (Carcinogenome)

Set type: small molecule perturbation
Association: gene-small molecule perturbation associations by differential expression of gene following small molecule perturbation
Measurement: gene expression by L1000 assay

Increased expression (7):
- VAV3 (vav guanine nucleotide exchange factor 3)
- CASP2 (caspase 2)
- EVL (Enah/Vasp-like)
- SLC25A14 (solute carrier family 25 member 14)
- STAT3 (signal transducer and activator of transcription 3)
- CCNF (cyclin F)
- RPS6KA1 (ribosomal protein S6 kinase A1)

Decreased expression (9):
HAT1, CCNB1, HMG20B, DYNLT3, PCCB, RBM34, SLC5A6, COTL1, VDAC1
